BRD-A18497530_EI-293_PC3_6.0_h_10.0_um
Homo sapiens, Harmonizome dataset LINCS L1000 CMAP Signatures of Differentially Expressed Genes for Small Molecules

Set type: small molecule perturbation
Association: gene-small molecule associations by differential expression of gene following small molecule perturbation
Measurement: gene expression by L1000 assay

Increased expression (130):
- 1060P11.3
- A2M (alpha-2-macroglobulin)
- ACAA2 (acetyl-CoA acyltransferase 2)
- ACOT13 (acyl-CoA thioesterase 13)
- ADA2 (adenosine deaminase 2)
- ADD3 (adducin 3)
- ADGRF5 (adhesion G protein-coupled receptor F5)
- ADGRL4 (adhesion G protein-coupled receptor L4)
- ADH5 (alcohol dehydrogenase 5 (class III), chi polypeptide)
- ALDH5A1 (aldehyde dehydrogenase 5 family member A1)
- ANXA4 (annexin A4)
- AQP1 (aquaporin 1 (Colton blood group))
- ATP10B (ATPase phospholipid transporting 10B (putative))
- AZGP1 (alpha-2-glycoprotein 1, zinc-binding)
- BEX4 (brain expressed X-linked 4)
- BLNK (B cell linker)
- BLVRB (biliverdin reductase B)
- CA1 (carbonic anhydrase 1)
- CA2 (carbonic anhydrase 2)
- CA4 (carbonic anhydrase 4)
- CA9 (carbonic anhydrase 9)
- CADM1 (cell adhesion molecule 1)
- CD200 (CD200 molecule)
- CD36 (CD36 molecule (CD36 blood group))
- CD38 (CD38 molecule)
- CD52 (CD52 molecule)
- CDH1 (cadherin 1)
- CEP15 (centrosomal protein 15)
- CLIC5 (CLIC family member 5)
- COL11A1 (collagen type XI alpha 1 chain)
- COL1A2 (collagen type I alpha 2 chain)
- COL3A1 (collagen type III alpha 1 chain)
- COMMD8 (COMM domain containing 8)
- CPE (carboxypeptidase E)
- CRABP2 (cellular retinoic acid binding protein 2)
- CYBRD1 (cytochrome b reductase 1)
- CYP4B1 (cytochrome P450 family 4 subfamily B member 1)
- CYTIP (cytohesin 1 interacting protein)
- DBI (diazepam binding inhibitor, acyl-CoA binding protein)
- DCN (decorin)
- DKK3 (dickkopf Wnt signaling pathway inhibitor 3)
- DOK5 (docking protein 5)
- EGFL6 (EGF like domain multiple 6)
- EIF5A (eukaryotic translation initiation factor 5A)
- ENPP2 (ectonucleotide pyrophosphatase/phosphodiesterase 2)
- ERAP1 (endoplasmic reticulum aminopeptidase 1)
- FARP1 (FERM, ARH/RhoGEF and pleckstrin domain protein 1)
- FGG (fibrinogen gamma chain)
- FKBP1B (FKBP prolyl isomerase 1B)
- FLT1 (fms related receptor tyrosine kinase 1)
- FOLR1 (folate receptor alpha)
- GAS6 (growth arrest specific 6)
- GJA1 (gap junction protein alpha 1)
- GNA15 (G protein subunit alpha 15)
- H1-2 (H1.2 linker histone, cluster member)
- H2AC6 (H2A clustered histone 6)
- H2BC5 (H2B clustered histone 5)
- HBE1 (hemoglobin subunit epsilon 1)
- HLA-DQA1 (major histocompatibility complex, class II, DQ alpha 1)
- HLA-DQB1 (major histocompatibility complex, class II, DQ beta 1)
- HOXD1 (homeobox D1)
- HS2ST1 (heparan sulfate 2-O-sulfotransferase 1)
- IDH2 (isocitrate dehydrogenase (NADP(+)) 2)
- IDO1 (indoleamine 2,3-dioxygenase 1)
- IFT57 (intraflagellar transport 57)
- IGFBP2 (insulin like growth factor binding protein 2)
- INA (internexin neuronal intermediate filament protein alpha)
- ISYNA1 (inositol-3-phosphate synthase 1)
- ITGA4 (integrin subunit alpha 4)
- ITGB1BP1 (integrin subunit beta 1 binding protein 1)
- ITM2C (integral membrane protein 2C)
- KCNJ2 (potassium inwardly rectifying channel subfamily J member 2)
- KCNK3 (potassium two pore domain channel subfamily K member 3)
- LAMP3 (lysosome associated membrane protein 3)
- LTB (lymphotoxin beta)
- LUM (lumican)
- MAN1A1 (mannosidase alpha class 1A member 1)
- MAP7 (microtubule associated protein 7)
- MME (membrane metalloendopeptidase)
- MN1 (MN1 proto-oncogene, transcriptional regulator)
- MUC16 (mucin 16, cell surface associated)
- NPTX2 (neuronal pentraxin 2)
- NTS (neurotensin)
- ORM1 (orosomucoid 1)
- PBX3 (PBX homeobox 3)
- PCK1 (phosphoenolpyruvate carboxykinase 1)
- PDE4DIP (phosphodiesterase 4D interacting protein)
- PECAM1 (platelet and endothelial cell adhesion molecule 1)
- PLVAP (plasmalemma vesicle associated protein)
- PON3 (paraoxonase 3)
- POSTN (periostin)
- PRG2 (proteoglycan 2, pro eosinophil major basic protein)
- PSENEN (presenilin enhancer, gamma-secretase subunit)
- PSPH (phosphoserine phosphatase)
- RAPGEF5 (Rap guanine nucleotide exchange factor 5)
- RARRES2 (retinoic acid receptor responder 2)
- RCAN2 (regulator of calcineurin 2)
- RGCC (regulator of cell cycle)
- RHOQ (ras homolog family member Q)
- RNASE6 (ribonuclease A family member 6)
- ROBO1 (roundabout guidance receptor 1)
- RPRD1A (regulation of nuclear pre-mRNA domain containing 1A)
- RUBCNL (rubicon like autophagy enhancer)
- SCG2 (secretogranin II)
- SCG5 (secretogranin V)
- SELENBP1 (selenium binding protein 1)
- SELENOP (selenoprotein P)
- SEMA3C (semaphorin 3C)
- SEPTIN10 (septin 10)
- SERPINA1 (serpin family A member 1)
- SLC6A8 (solute carrier family 6 member 8)
- SPARC (secreted protein acidic and cysteine rich)
- ST18 (ST18 C2H2C-type zinc finger transcription factor)
- STAB1 (stabilin 1)
- STC1 (stanniocalcin 1)
- STS (steroid sulfatase)
- TCIRG1 (T cell immune regulator 1, ATPase H+ transporting V0 subunit a3)
- THBS2 (thrombospondin 2)
- THY1 (Thy-1 cell surface antigen)
- TMSB15A (thymosin beta 15A)
- TNNC1 (troponin C1, slow skeletal and cardiac type)
- TP53I3 (tumor protein p53 inducible protein 3)
- TP53TG1 (TP53 target 1)
- TPGS2 (tubulin polyglutamylase complex subunit 2)
- TRIM2 (tripartite motif containing 2)
- TUSC3 (tumor suppressor candidate 3)
- UGP2 (UDP-glucose pyrophosphorylase 2)
- VEGFA (vascular endothelial growth factor A)
- VTCN1 (V-set domain containing T cell activation inhibitor 1)
- XIST (X inactive specific transcript)

Decreased expression (266):
SOX9, WSB1, PI3, FASTKD5, SNAPC1, SOX4, MRFAP1L1, SLC7A1, SLC20A1, KRT6B, ISG20L2, TDG, TCN1, IRS2, N4BP2L2, KDM2A, SFPQ, GPATCH8, AQP3, RAB14, RRP1B, SAMD4A, CREBBP, TACC3, MAP3K4,
JADE2, RRS1, FRAT2, DUSP10, RCHY1, ZMIZ1, ADRB2, CBR3, RBM15, BAG3, KLF4, MCL1, SRSF2, MAFF, RNMT, CX3CR1, PDLIM5, ACBD3, NFKBIA, TGFBR2, WAC, S100A2, DBF4, DEFB1, GRWD1,
HSPA1A, MYC, PATZ1, IGFBP4, KLHL21, GPRC5A, MAP2K3, HSPA8, YTHDF1, RUNX3, LDLR, CXCL1, ARL6IP1, SETD1B, RBM14, TIPARP, ZC3H4, CXCL8, SPATA2, ZNHIT6, CEBPB, IER5, NOTCH2, TENT5A, FOXJ3,
ARIH1, HEXIM1, CHD1, WDR6, PFKP, MED1, CDKN3, KYNU, SAR1A, KRT7, KLK10, SLC19A2, RANBP2, PHLDA1, CDC20, FOXC1, EHD1, ARF6, CTPS1, BAZ1A, TACC2, UAP1, DNAJA1, VEZF1, RIOX1,
DUSP6, SERTAD2, KLF10, BLM, JPT1, SPRR3, PPP1R12A, HOMER1, BAG2, BLCAP, IL6R, GATA2, KPNA2, RHOB, MYLIP, SMG8, RPP38, CHERP, TSPAN8, PARP2, DUSP7, YTHDF2, SRRT, ZCCHC2, HMGCS1,
TUBB2A, SCAF8, EIF4B, TBP, ADNP, HOXA11, SNW1, ARPC5L, RAE1, BRPF1, PIK3R1, JMJD6, EIF4A3, PNMA1, TM4SF1, RLF, ARL4A, WDR82, TIMM22, TNC, YLPM1, KAT6A, YTHDF3, JADE1, KLK11,
DKK1, TXLNA, FOXO1, HOXC10, ACTN1, SACS, NOAZFP, RBM25, SMAD3, UTP3, ADO, RNF139, TDP1, SPRR1A, CGRRF1, NET1, NUP98, UBE2S, HNRNPL, TOB2, AURKA, MSH6, SERPINB5, CCNF, HOXA10,
SET, NKX3-1, HSPB8, SETD5, BTG1, TLE1, TUBB4B, TLE3, CCNA2, DCP1A, NGDN, NOP56, ENC1, KRT14, HSP90AA1, MAPK1IP1L, HNRNPD, MARCKS, TACSTD2, ALDH1A3, RSRC2, KEAP1, ZBTB11, CENPA, PER2,
AMD1, FOXO3, WEE1, BIK, YRDC, RPL36AL, MAFB, JMJD1C, TNFRSF10B, CDCA4, COIL, FOSL1, NRIP1, FHL2, BAG5, ALKBH1, NOTCH2NLA, CDC25A, SPRY2, DUSP14, ABCF3, EFHD2, H2AX, TSKU, DYRK1A,
RIN2, RHOF, NRN1, CFAP20, PTGES, SFN, ZCCHC8, CDK7, CST3, AFF1, CHD7, TOP1, TSC22D2, ELF1, MED17, ARID1A, MAPK6, DUSP4, DUSP5, HOXC6, NXT1, HSPH1, PLK2, GOSR1, BRD2,
PLK1, USP1, CDC25B, SLC30A1, TNPO1, DNAJB1, CDR2, RGS2, ATP9A, IGFBP6, MSX1, BASP1, KIF14, CRY1, NUP62, SLC25A44
